Organism: Homo sapiens
Source: Enrichr library Sciplex Drug Perturbation Signatures 2025
Set type: genes differentially expressed after treatment with a drug or compound
Resource: https://jaspar.elixir.no/

Up-regulated or higher (500):
ABHD2, ABL1, ACSM3, ACTR10, ACYP2, ADAMTS14, ADAMTS3, ADAMTSL4, ADCY8, ADGRE2, ADGRV1, AFF1, AGPAT4, AHI1, AK1, AKR7A2, ANAPC16, ANKRD17, ANKRD36C, AP2M1, APOLD1, AQR, ARF1, ARHGAP21, ARHGAP24,
ARID1A, ARIH1, ARL15, ARL5A, ARMH3, ATAD2, ATL2, ATP1B3, ATP5IF1, ATXN2, ATXN3, BAHD1, BAZ1B, BAZ2A, BCL2L13, BDP1, BEND3, BMAL2, BPTF, BRCA2, BRIP1, BSDC1, C2CD2, CAMSAP2, CAP1,
CASC3, CASP8AP2, CBFA2T3, CCDC12, CCNI, CCNY, CCT4, CD55, CDC14A, CDC42BPA, CDIN1, CDK5RAP2, CDK6, CDKAL1, CENPB, CENPF, CEP162, CHML, CHORDC1, CHPT1, CIZ1, CLASP2, CLHC1, CLIP2, CLYBL,
CMC4, CMTR1, CNOT4, CNTNAP2, CNTROB, COG5, COPB1, COPE, COX8A, CPED1, CPPED1, DDI2, DDX10, DDX6, DECR1, DEK, DENND4A, DENND4B, DHDDS, DHRS7B, DMWD, DNPEP, DOCK9, DSCAM, DSG2,
EEA1, EEF2, EIF3H, EIF3I, EIF4G3, EIF5AL1, EIF5B, ELAVL1, ELOVL6, EMC3, ENO1, ENSA, EPHB4, EPRS1, EPS15L1, ERC1, ERICH1, ERP29, EXOC4, EXOC6, FAF1, FAM120B, FAM168B, FAM78A, FAU,
FBL, FBXL20, FBXO42, FIRRM, FLT1, FNDC3A, FOXK2, FOXP1, FUBP1, FUS, FXYD5, GALK2, GALNT5, GAPDH, GCN1, GLYR1, GMPR, GNGT1, GOLM2, GPBP1L1, GPC5, GRAMD4, GRAP2, GRB2, GSE1,
GSTCD, GTF2IRD1, GUSB, HADHB, HBG1, HBG2, HEPH, HERC4, HIPK2, HMG20A, HMGA1, HNRNPA1, HNRNPD, HNRNPK, HSDL2, HSP90B1, HSPG2, IARS2, IGF2BP1, IGF2BP2, IGSF1, IKBKB, IKZF1, ILKAP, IMMP1L,
IMMP2L, INTS2, INTS6L, IQGAP2, ITGAV, KAZN, KCNQ5, KDELR2, KDM3A, KHSRP, KIAA0319L, KIAA0513, KIF13A, KIF2A, KLHL8, KMT2C, KNTC1, KPNA6, KRIT1, LBR, LDB2, LDHD, LEF1, LEMD3, LEPROT,
LIMD1, LIMS1, LNPEP, LNX1, LONP2, LPCAT3, LRP1B, LRPPRC, LRRC8B, LSR, LTBP1, LYL1, LYN, MACF1, MACROD1, MACROH2A1, MAP3K14, MAP3K5, MAP4K3, MBOAT7, MCCC2, MCMBP, MED15, MED23, MEIS2,
METAP2, MICAL2, MIDN, MKLN1, MKRN1, MLLT10, MOB1B, MPHOSPH10, MPRIP, MRNIP, MRTFB, MSMO1, MTDH, MTG2, MTMR3, MTOR, MTPN, MTX2, MUSK, N4BP2, NAA15, NBAS, NBEAL1, NCOA2, NCOA3,
NEDD4, NEK7, NFIA, NFRKB, NIPBL, NMNAT1, NOL10, NOL4L, NOP56, NPLOC4, NQO1, NRF1, NSD3, NUDCD3, NUDT19, NUP153, NUP54, OGA, OS9, PA2G4, PACS1, PAIP2, PARP1, PCBP2, PCCA,
PCDHB16, PCMT1, PDE4D, PDLIM5, PDPR, PDXK, PFKFB3, PFKP, PHB2, PHF20L1, PHLPP1, PI4KA, PICALM, PIGN, PILRB, PKN1, PKP4, PLA2G12A, PLAGL1, PLEC, PLIN3, PLOD3, POLA1, POM121, PPP1R12A,
PPP1R9B, PPP2R3C, PPP2R5A, PPP2R5C, PPP3CB, PPP3CC, PRAME, PRC1, PRIM1, PRKAR1A, PRKCB, PRKN, PRKX, PRPF38A, PRPF40A, PSMC2, PSMD14, PSMD5, PTPN11, PUS7, QKI, QPRT, R3HDM2, RAB18, RAB22A,
RABGAP1L, RABL6, RAD21, RAD23B, RALGAPB, RARS1, RBM3, RBM39, RBM8A, RBPJ, RCC2, REEP3, RESF1, REXO4, RFC3, RGS10, RHAG, RNASE1, ROBO1, RPAP2, RPL10A, RPL11, RPL18, RPL37, RPL5,
RPLP1, RPN2, RPS12, RPS17, RPS3, RPS5, RPS6KC1, RPS8, RRBP1, RREB1, RSRP1, SAMD4B, SAP30BP, SCAMP2, SDCCAG8, SEC24C, SECISBP2L, SEPTIN6, SERBP1, SERINC5, SERPINB6, SERPINB9, SET, SETD1A, SETD5,
SFTPA2, SGMS1, SIL1, SKA3, SLBP, SLC25A3, SLC25A37, SLC2A1, SLC2A3, SLC33A1, SLC38A2, SLCO2B1, SMARCA5, SMARCB1, SMARCC1, SMC3, SMCHD1, SMG1, SMG6, SMIM44, SMURF1, SNU13, SNX8, SOD2, SON,
SORCS1, SPAG9, SPPL3, SPTB, SQSTM1, SREBF1, SREBF2, SRP54, SRPK1, SRPK2, SRSF11, SSR2, ST3GAL2, ST8SIA6, STAM, STAT5B, STIL, STK24, STMN1, STT3B, STX8, SUGP2, SUMF1, SUMF2, SUPT16H,
SYNGR2, SYNJ2, TADA2A, TAF1D, TAF2, TANGO6, TBL1XR1, TENT4A, TERF2IP, TGFBR3, THRAP3, TIMCC, TMED8, TMED9, TMEM41A, TMEM59, TNIK, TOPBP1, TP63, TRAPPC9, TRIM37, TRIM44, TRIM56, TRPM7, TSC22D2,
TSEN2, TTC28, TUFM, UBA2, UBAP2, UBB, UBE2J2, UBE3A, UBN1, UBQLN1, UBR2, UBR3, UBR5, UBXN2A, UHMK1, UNK, UQCRH, USP20, USP9X, VCP, VIRMA, VKORC1L1, VPS13A, VPS41, VPS51,
VWDE, WDFY2, WDPCP, WDR26, WDR43, WSB1, XPO1, XPO7, XPOT, XRCC2, XRCC4, YLPM1, YTHDF2, YWHAZ, ZBTB20, ZC3H15, ZKSCAN1, ZMYM4, ZMYND8, ZNF148, ZNF292, ZNF43, ZNF609, ZNF644, ZYG11B

Down-regulated or lower (498):
AAK1, ABO, ACSL4, ACSS2, ACTN4, ACTR2, ADAM10, ADAM17, ADARB1, ADGRE5, AGAP1, AGO3, AIG1, AKR1A1, ALDH1A2, ALG13, ANGPT1, ANK3, ANKFY1, ANKMY2, ANKRD12, ANLN, ANP32B, ANTXR2, AOPEP,
AP2B1, AP3B1, ARB2A, ARHGAP6, ARID4B, ARIH2, ARMC8, ASH1L, ATAD2B, ATAD3A, ATF7IP2, ATP11B, ATP2B1, ATP6V1E1, BBX, BCL2L1, BCOR, BFAR, BIRC6, BLTP1, BMPR1A, BRAF, BROX, CABIN1, CALN1,
CALR, CALU, CANX, CAPNS1, CARD11, CCAR1, CCDC47, CCDC57, CCDC88A, CCDC88C, CCDC92, CCSER2, CCT3, CELF2, CENPC, CEP170, CEP350, CEP85, CEP85L, CEP95, CERS6, CFLAR, CHD3, CHD8, CHST11,
CKAP5, CLIP1, CLPTM1, CLSPN, CLTC, COA1, CORO1B, CPEB4, CRADD, CRPPA, CSDE1, CTBP2, CTDSPL, CTNNA1, CUX1, CXXC5, CYTH3, DAPK1, DBT, DCAF10, DCAKD, DCP1A, DDX46, DDX50, DEAF1,
DENND4C, DFFA, DGCR2, DIAPH1, DLG1, DLGAP3, DNA2, DNAH8, DNAJC5, DNAJC9, DNM1L, DNM2, DOCK7, DOCK8, DPP8, DPP9, DST, DSTYK, DTNBP1, DYNC1LI2, ECE1, EFTUD2, EGLN1, EHBP1, EIF3A,
EIF3J, EIF3M, EIF4EBP2, EIF4G1, ELOF1, EML4, ENOX2, EPC1, ERI1, ERI3, ETFA, EVL, EYA3, FAM168A, FAM171A1, FAM20B, FANCD2, FANCI, FASTKD1, FBXL13, FBXL2, FBXO17, FBXO34, FBXO46, FBXW11,
FBXW7, FDFT1, FDPS, FGF13, FHIT, FLNA, FTO, G2E3, G3BP1, G3BP2, GAB2, GABPB1, GABRG3, GALNT15, GALNT2, GAPVD1, GARRE1, GART, GBE1, GDA, GFOD1, GFPT1, GGPS1, GIGYF2, GLUL,
GMCL1, GNPDA1, GOLGA4, GOLPH3L, GORASP2, GPHN, GSPT1, GYS1, HACD3, HECTD4, HERC1, HIBCH, HMBOX1, HNRNPC, HSP90AB1, HSPA9, IGF1R, IGF2BP3, IL6ST, ILRUN, INTS8, INVS, IQGAP1, JAK2, JMJD1C,
JUP, KANSL3, KCTD11, KDM4B, KDM5C, KIAA1328, KIF1B, KLHL22, KLHL5, KMT2A, KMT5B, KNL1, KRI1, KRT8, KSR1, KTN1, KYAT3, L2HGDH, LAMP2, LARP1, LAS1L, LATS1, LCORL, LMBR1L, LONP1,
LRBA, LRCH3, LRP8, LRRC41, LRRC61, LUC7L, LUZP1, MACC1, MAN1A1, MAN1A2, MAP1B, MAP3K4, MAP4K4, MAPK8, MAPKBP1, MAPRE2, MARCHF3, MARCHF6, MARK3, MARK4, MASTL, MAU2, MAZ, MBNL1, MBNL2,
MCCC1, MCM4, MCU, MECR, MED12, MED13, MELK, MGA, MGAT5, MGRN1, MIB1, MINDY2, MITF, MKNK2, MORF4L2, MPHOSPH9, MRPL13, MRPS31, MRTFA, MSN, MTCL2, MTHFR, MTM1, MVD, MYB,
MYH9, MYO19, MYO9B, MZF1, NAA25, NAA50, NAPG, NARS1, NAV1, NCAPG2, NCKAP1, NCOA7, NDUFS1, NEMF, NFATC2IP, NFIB, NFKB1, NFX1, NFYC, NIBAN1, NMU, NR6A1, NRDC, NRIP1, NSD1,
NSMAF, NSUN4, NUBP2, NUP214, NVL, ORC3, OSBPL9, PABPC1, PAIP1, PCGF3, PCM1, PDCD6IP, PDE3B, PDIA4, PDIA5, PDS5A, PDS5B, PDSS2, PEX14, PFKFB4, PGP, PHACTR4, PIAS1, PIK3R4, PIKFYVE,
PKIB, PKM, PKN2, PLCL1, PPIB, PPM1B, PPM1D, PPM1E, PPP4R1, PPT1, PRDX1, PRDX4, PRKCA, PRKCSH, PRKD3, PRMT5, PROC, PSMA1, PSMG2, PTBP2, PTBP3, PTDSS1, PTPN12, PTPRJ, PTTG1IP,
PUM1, RAB21, RAB7A, RACK1, RAD51B, RARS2, RASSF3, RB1, RBL1, RBM15, RELN, REV3L, RFC2, RFX2, RFX3, RLF, RNASE12, RNASE3, RNF114, RNF213, RNF217, RNF24, RNF38, RPL12, RPL15,
RPL22, RPL27A, RPLP2, RPS14, RPS16, RPS19, RPS23, RPS27, RSL24D1, RUNX1, RUSC2, S100PBP, SACK1A, SAMSN1, SATB2, SBNO1, SCAF4, SCAP, SCARB2, SCFD1, SCFD2, SCG3, SCN9A, SEC11A, SELENOF,
SEMA3A, SENP6, SEPTIN9, SETD2, SETX, SFPQ, SH3D19, SKIC8, SLC20A2, SLC25A21, SLC25A42, SLC2A13, SLC30A5, SLC31A1, SLC35F2, SLC6A6, SMAD3, SMYD3, SND1, SOAT1, SPATS2, SPRED2, SSBP3, SSH2, ST3GAL3,
STAG2, STRN3, SUCLG2, SUGP1, SUPT5H, SUSD1, TAC4, TAOK1, TAPBP, TAX1BP1, TBC1D5, TBCA, TBCE, TCF25, TENM1, TENT2, TET1, TET3, TFF1, TFRC, THUMPD1, TIAM2, TIMP1, TLK1, TMEM135,
TMEM161A, TMEM245, TMEM39B, TMEM87B, TNKS2, TNPO1, TNRC18, TRAPPC10, TRIM27, TRPS1, TTC1, TTC7A, TTC7B, TUBA1C, TUSC3, UBA6, UBE2L3, UBE4A, UBL4A, UBP1, UBXN7, UGCG, UGP2, UHRF2, URB1,
USP15, USP22, USP24, USP32, USP33, USP34, USP47, USP54, UTP20, VPS13B, VPS72, WAC, WAPL, WWC2, XIAP, XPR1, YARS2, ZC3HAV1, ZEB2, ZFC3H1, ZFP36L2, ZFPM2, ZNF451

Gene list: K562 CARMOFUR 1ΜM 24H
